Organism: Mus musculus (genes given as human orthologs)
Source: ChEA3 benchmark signatures
Content: genes that go up after a single transcription factor is knocked out, knocked down or overexpressed (GEO study)

Genes (203):
ACO2, ACTR3, ADIPOQ, AHNAK, AKIRIN2, ANAPC5, ANGPTL2, ANP32B, ANXA11, ANXA2, ANXA6, AP3B1, APCDD1, APP, ATP1B3, ATP5PF, BASP1, BMI1, CALM1, CAPNS1, CASP14, CASQ1, CBFB, CCNB2, CD24,
CDH5, CDKN1C, CDO1, CHD4, CLK1, CMA1, COL15A1, COL1A1, COL1A2, COL3A1, COL4A1, COL4A2, COL5A1, COL5A2, COL6A1, COL6A2, COL6A3, COPA, COPB2, COX6A1, CPNE3, CSDE1, CXCL14, DCAF12, DLK1,
DMPK, DNAJA1, DNAJC8, DNM1, DYNC1H1, DYNLL1, EEF1A1, EIF3C, ELAVL1, ELN, ENG, ENO3, EPN1, EWSR1, FLG, FTO, GALNT1, GAS1, GGCT, GJB2, GLRX3, GLTP, GNAI2, GNAI3, GNAS,
GORASP2, GSK3A, HAL, HDLBP, HIF1A, HMGN1, HNRNPM, HSP90AA1, HSP90B1, IDI1, IGF2, IGSF10, ISOC1, KRT1, KRT71, KRTDAP, LAMC2, LGALS1, LORICRIN, LPL, LRRC59, LTA4H, LUM, LY6E, MACF1,
MAPK6, MEF2D, MEST, MORF4L2, MT1A, MT2A, MYADM, MYL1, MYL12B, MYLK, NAV2, NCKAP1, NCOR1, NDUFA5, NDUFA9, NDUFB5, NDUFS1, NEDD4, NEK7, NNT, NREP, OGA, PABPC1, PCNA, PDCD4,
PDHA1, PENK, PGK1, PGM2, PKP4, PLP2, POLR2A, POSTN, PPIA, PPL, PRKAR1A, PSAPL1, PSAT1, PTPN9, PUM2, RAC1, RACK1, RAN, RBM17, RBMS1, RETN, RETREG1, RNF10, RNF141, RNF4,
RNPEPL1, RPL13, RPL23A, RPL28, RPL34, RPL41, RPL6, RPLP1, RPS23, RPS28, RPS5, RPS6, S100A6, SEC31A, SELENOT, SEPTIN7, SF3A2, SNAI2, SNRPB, SNX3, SNX9, SPATS2, SPRR1A, SPRR2B, SPRR2E,
SRRT, SRSF11, SRSF2, SRSF5, SRSF6, STMN1, SUMO3, SURF4, SVIL, SYPL1, TAB2, TMEM119, TMEM234, TMEM43, TMOD3, TOP1, TPT1, TUBA1A, TWIST2, U2AF2, UBA1, UBB, UGDH, UQCRC2, VCAN,
VKORC1, YBX1, YWHAZ

Experiment: HOXC13 OE MOUSE GSE2374 CREEDSID GENE 201 UP
